Organism: Mus musculus
Source: Enrichr library Gene Perturbations from GEO
Set type: genes differentially expressed after knockdown, knockout, mutation or overexpression of the named gene
Resource: http://www.ncbi.nlm.nih.gov/geo/

Up-regulated or higher (274):
1810065E05Rik, 5430434G16Rik, 6230424C14Rik, 6530403G13Rik, 9330118A15Rik, 9430037O13Rik, Abi3bp, Abtb3, Actg2, Adamtsl2, Adcy7, Adgra2, Alpl, Amdhd1, Angpt4, Angptl1, Angptl7, Ankle1, Aox4, Apcdd1, Apof, Aqp5, Arhgap44, Arsi, Aspn,
Atp8b1, Basp1, Bcan, Bcl2l10, Bgn, Boc, Btg4, C1qtnf3, Cacna1s, Calml4, Camk1d, Camk2n1, Camk2n2, Casq2, Ccdc68, Ccn4, Cdh11, Cfap144, Chp2, Ckb, CML3, Cnn1, Cnn2, Col1a1, Col1a2,
Col3a1, Col4a1, Col4a2, Col4a3, Col4a4, Col5a1, Col6a1, Coxfa4l2, Cped1, Creb3l1, Creb3l3, Cripto, Cspg4, Csrp1, Ct55, Ctsc, Cxcl14, Cxcl5, Cygb, Cyp26b1, Dab1, Dctd, Dipk1a, Dleu7, Dnah7b,
Dner, Dppa3, Dppa5a, Dpt, Drd4, E330034G19Rik, Eef2k, Egflam, Eldr, Eln, Elobl, Emcn, Emilin1, Emilin2, Enpep, Entpd2, Entpd4, Epha4, Fam110c, Fam111a, Fblim1, Fbxw18, Fbxw24, Fetub, Fgfbp3,
Fgfr4, Fgl2, Fndc5, Foxred2, Frem1, Fstl1, Gdf10, Gdf9, Gjc1, Gli1, Gli2, Gli3, Gm13889, GM20034, Gpc3, Gpm6b, Grb10, Grin2c, Gsg1l, Gypc, H2-Q6, H2-Q7, H2-T11-ps, Haspin, Hecw2,
Heyl, Hhip, Hoxc8, Hoxd10, Hoxd4, Hoxd8, Hoxd9, Ifit2, Igfbp1, Igfbp4, Irag1, Islr, Itga1, Itga2, Itga8, Itga9, Kank4, Kcna5, Kcne4, Kcnmb4, Kctd14, Kctd15, Khdc1b, Kif26b, Krt79,
Lama2, Lamc3, Lbx2, LHFP, Lims2, LOC243676, Lockd, Lpin1, Lrrc17, Ltbp4, Lum, Mapk10, Matn2, Mcm8, Mdk, Mfap2, Mfap4, Mfap5, Mfsd2a, Mmp2, Mtfr2, Myh11, Myl9, Mylk, Myo18a,
Nat8, Neurl1b, Nlrp14, Nlrp4f, Nlrp5, Nmb, Nr3c1, Nrsn1, Ntf5, Oaf, Oas1d, Oas1e, Obox2, Olfml3, Omt2b, Ooep, Oog1, Oosp1, Mia, Otor, Padi6, Palb2, Paqr6, Parp11, Pcsk5, Pde3b,
Pde9a, Pdgfa, Pdxp, Piezo1, Pipox, Pla1a, Pla2g4a, Plac8, Pltp, Pmepa1, Podxl2, Rbp4, Pramel26, Ptpre, Pmp22, Rab32, Rab38, Rarres2, Rasgef1b, Rasl10a, Rassf2, Recql4, Rfpl4, Rgs3, Rhpn2,
Ror2, Rtl8c, Sardh, Sct, Septin4, Serpinf1, Sertad4, Slc29a1, Slc38a4, Slc38a5, Slc6a15, Slit3, Sorcs2, Srpx, Srpx2, Steap1, Syce2, Sytl2, Tac1, Tafa4, Tafa5, Tagln, Tcl1, Tenm3, Tgm2,
Thbd, Thbs2, Tmem107, Tmem119, Tmem229b, Tnfaip6, Tnfrsf22, Tpm2, Tram1l1, Trf, Tril, Trim8, Trpc6, Twist2, Vstm4, Wfdc1, Zar1, Zbtb12, Zdhhc23, Zik1, Zp1, Zp2, Zp3

Down-regulated or lower (325):
1200016E24RIK, 2200002D01Rik, 2310030G06Rik, 2610507I01Rik, 3930401B19Rik, 4833414E09Rik, 4833423F13Rik, 4930406D14Rik, 4930588G05Rik, 4933431K23Rik, 9530029O12Rik, A930026I22Rik, Aard, Abhd14b, Acsbg1, Acsl4, Adamts5, Adamts1, Adh1, Agtr2, Ahr, Ajuba, Akr1c18, Aldh1a1, Aldh1a2, Aldh1b1,
Aldh3b1, Amh, Amotl2, Angpt2, Arhgap18, Arhgap6, Arrdc4, Asb4, Atosa, Atosb, Atp4b, Atp8a1, AU021092, B930025B16Rik, Bcam, Bhmt, Bmp2, C030009J22Rik, C130051F05Rik, C1s1, C230037E05RIK, C80258, Cadps, Ccn1, Ccn2,
Cd34, Cd55, Cela3b, Cemip, Ces2g, Chchd10, Cish, Cited2, Clec14a, Cnmd, Coch, Col4a5, Col4a6, Col9a2, Comp, Cox7a1, Cst8, Ctla2a, Ctnna2, Ctsh, Ctsl, Cxxc4, Cyp17a1, D130037M23Rik, D15Wsu126e,
D230038C21, D230044B12Rik, D8Ertd51e, Dapk1, Dbp, Dcaf12l1, Ddit4l, Defb19, Dmkn, Dnah2, Dnaja4, Dock5, Dsc2, Dusp1, Dusp6, Dync1i1, E330017L17Rik, E330037M01Rik, Ecm1, Efhd1, Egr1, Elovl6, Eml2, Emx2, Entpd1,
Ephx1, Esam, F8, Fam162b, Fam234a, Fbn2, Fdx1, Fgd5, Fhl1, Filip1l, Flvcr2, Folr1, Fos, Fosb, Fosl2, Foxp1, Frzb, Gab2, Galnt15, Gask1b, Gata4, Gbp2, Gdpd2, Gem, Ghr,
Gm13238, Gm14226, Gm15666, Gm2a, Gpc4, Gpr155, Gpx3, Grb14, Greb1l, Gstm6, Gstt2, Hao2, Hbegf, Hcn1, Hopx, Hpcal1, Hs3st1, Hsd17b2, Hsd17b7, Hspb1, Hunk, Id1, Ier2, Igfbp5, Il13ra2,
Il17ra, Inha, Ints6l, Irs1, Itih2, Itih5, Jun, Junb, Jup, Kcnk1, Kctd1, Klf15, Klf2, Klf6, Klk1, Krt18, Krt19, Krt20, Krt8, Kyat3, Lgals2, Lgals3, Lgals4, Lhcgr, Lipg,
LOC100505027, LOC624295, Lratd1, Lratd2, Lrp11, Magea13, Malat1, Mamdc2, Manba, Mapkapk3, Mark1, Me2, Megf10, Mgst2, Mmp11, Mreg, Mro, Mtcl1, Mug1, Mug3-ps, Myf5, Myo7a, Nckap5, Neat1, Nherf1,
Niban1, Nipal1, Myc, Nr0b1, Ntn4, Numb, Nxf3, Obsl1, Olfm1, Olfml2b, Omd, P2ry14, Pak3, Pam, Pamr1, Parp8, Pbx1, Pcx, Pde7b, Pdgfd, Pdk4, Pdlim2, Pdp1, Phlda1, Phldb2,
Pik3ip1, Pik3r1, Pik3r3, Pip5k1b, Pla2g5, Plcxd2, Plin2, Plin4, Plxna2, Ppm1k, Ppp1r15a, Prcd, Prg4, Prkd1, Prlr, Prm1, Prom1, Prss23, Ptgfr, Pxk, Rasgrp4, Rbm45, Rdh9, Reck, Reln,
Ren1, Rerg, Resf1, Rgl3, Rgs11, Rhobtb1, Rin2, Rnase1, Rnd2, Zfp36, Rnf144b, Rnpep, S100a6, Satb1, Sdc4, Sdf2l1, Sdsl, Selenop, Sema4g, Sema5a, Sesn3, Sfrp4, Sgk1, Sgms1os1, Spp1,
Shtn1, Skap2, Slc10a4-ps, Slc12a7, Slc18a2, Slc24a4, Slc25a33, Slc60a1, Smarca1, Speer8-ps1, Spint2, Spns2, Srbd1, Srgap3, Sstr1, Star, Stk25, Stx7, Sulf1, Sybu, Tcp11l2, Tdrd5, Tent5a, Tex14, Tgtp1,
Tinagl1, Tle2, Tm4sf5, Tmem171, Tmem178, Tmem184a, Tmem87a, Tmprss13, Tmtc2, Tnfsf11, Tor4a, Trim17, Trim2, Trp53inp1, Tulp2, Txnip, Upk3b, Usp3, Vcl, Vnn1, Wdr47, Wt1, Zfp146, Zfp608

Gene set: Inha KO mouse GSE20466 sample 2993
Study: GSE20466
